# W-13-643

Organism: Homo sapiens
Source: Harmonizome dataset CMAP Signatures of Differentially Expressed Genes for Small Molecules
Set type: small molecule perturbation
Association: gene-small molecule associations by differential expression of gene following small molecule perturbation
Measurement: gene expression by microarray

Increased expression (98):
ACOT8, ACOX3, AGGF1, AGRN, ARFGAP3, ATP6V0A1, BAIAP2, BATF3, BBOF1, BICD1, BMP6, CBX8, CDKN2A, CEP162, CHPF2, CHRM4, CLEC1A, DENND3, DNAJC16, DNAL4, DVL3, ELMO2, EPHA4, EPS8L3, FARP1,
FLNC, FOXO1, FUT2, GIMAP5, GINS3, GLRX, GNB1L, GPA33, GPR3, GRIN1, HLA-E, HOOK2, HSD17B3, ICAM1, IGLL3P, IRF4, KDM4B, LARP7, LDLRAP1, LGMN, LLGL1, LMF2, LUZP4, LYZL6, MIER2,
MOGAT2, MOSPD2, MPPED1, MRM2, MTARC1, NNAT, NOP16, OR3A3, OVGP1, PBXIP1, PHC1, PHEX, PMEL, POLD1, PPIL2, PPP1R12B, PRODH, PSG5, RAC2, REC8, RIPK2, RIPPLY3, RNFT2, SCLY, SERPINB10,
SGSM3, SH2D1A, SIRPA, SLC7A11, SLC7A7, SPTBN5, SUPT6H, SYNGR1, TBL1X, TCN1, TH, THBS2, TMEM161A, TMPRSS5, TNFRSF21, TRIM10, TSPO2, URI1, ZNF24, ZNF335, ZNF589, ZNF609, ZNRF4

Decreased expression (99):
- PIGZ (phosphatidylinositol glycan anchor biosynthesis class Z (Gwada blood group))
- PPP2R2D (protein phosphatase 2 regulatory subunit Bdelta)
- SLC50A1 (solute carrier family 50 member 1)
- MAFG (MAF bZIP transcription factor G)
- CST8 (cystatin 8)
- CYB5R3 (cytochrome b5 reductase 3)
- PSAT1 (phosphoserine aminotransferase 1)
- ART1 (ADP-ribosyltransferase 1)
- CA11 (carbonic anhydrase 11 (inactive))
- DHX8 (DEAH-box helicase 8)
- KRT1 (keratin 1)
- FOXD1 (forkhead box D1)
- UCHL1 (ubiquitin C-terminal hydrolase L1)
- MEFV (MEFV innate immunity regulator, pyrin)
- WDR13 (WD repeat domain 13)
- NLK (nemo like kinase)
- KRT85 (keratin 85)
- NPIPB15 (nuclear pore complex interacting protein family member B15)
- AKIP1 (A-kinase interacting protein 1)
- GALK1 (galactokinase 1)
- CCNP (cyclin P)
- JRKL (JRK like)
- MYOC (myocilin)
- MYL1 (myosin light chain 1)
- PLEKHA1 (pleckstrin homology domain containing A1)
- COBL (cordon-bleu WH2 repeat protein)
- RNF141 (ring finger protein 141)
- EVPL (envoplakin)
- CBLL1 (Cbl proto-oncogene like 1)
- CCR8 (C-C motif chemokine receptor 8)
- DCP1A (decapping mRNA 1A)
- TMEM8B (transmembrane protein 8B)
- CNMD (chondromodulin)
- CRELD1 (CRELD disulfide isomerase 1)
- MYL12B (myosin light chain 12B)
- PCDHB6 (protocadherin beta 6)
- QTRT1 (queuine tRNA-ribosyltransferase catalytic subunit 1)
- ENO3 (enolase 3)
- PABPC3 (poly(A) binding protein cytoplasmic 3)
- ZBTB16 (zinc finger and BTB domain containing 16)
- OR12D2 (olfactory receptor family 12 subfamily D member 2)
- ZNF446 (zinc finger protein 446)
- PTPRS (protein tyrosine phosphatase receptor type S)
- ASTE1 (asteroid structure-specific endonuclease 1)
- SMPD2 (sphingomyelin phosphodiesterase 2)
- GTF2H3 (general transcription factor IIH subunit 3)
- ZNF394 (zinc finger protein 394)
- MYO1F (myosin IF)
- BIK (BCL2 interacting killer)
- DGCR11 (DiGeorge syndrome critical region gene 11)
- TARBP1 (tRNA guanosine 2 -O-methyltransferase TARBP1)
- NRGN (neurogranin)
- FGD6 (FYVE, RhoGEF and PH domain containing 6)
- KCNA6 (potassium voltage-gated channel subfamily A member 6)
- ZMAT3 (zinc finger matrin-type 3)
- WDR4 (WDR4 tRNA N7-guanosine methyltransferase non-catalytic subunit)
- MAPK3 (mitogen-activated protein kinase 3)
- PCTP (phosphatidylcholine transfer protein)
- SLC10A3 (solute carrier family 10 member 3)
- ECE2 (endothelin converting enzyme 2)
- KIF20B (kinesin family member 20B)
- NXPH3 (neurexophilin 3)
- CPNE7 (copine 7)
- ADIRF (adipogenesis regulatory factor)
- SLC24A2 (solute carrier family 24 member 2)
- KIR2DL3 (killer cell immunoglobulin like receptor, two Ig domains and long cytoplasmic tail 3)
- H4C11 (H4 clustered histone 11)
- GMIP (GEM interacting protein)
- GLS2 (glutaminase 2)
- TCEA2 (transcription elongation factor A2)
- S1PR4 (sphingosine-1-phosphate receptor 4)
- BCCIP (BRCA2 and CDKN1A interacting protein)
- RBMS3 (RNA binding motif single stranded interacting protein 3)
- ZFTA (zinc finger translocation associated)
- SPTBN2 (spectrin beta, non-erythrocytic 2)
- TFAP4 (transcription factor AP-4)
- CA5BP1 (carbonic anhydrase 5B pseudogene 1)
- CNPY3 (canopy FGF signaling regulator 3)
- PCDHB3 (protocadherin beta 3)
- TAF12 (TATA-box binding protein associated factor 12)
- CRABP1 (cellular retinoic acid binding protein 1)
- ERN2 (endoplasmic reticulum to nucleus signaling 2)
- TRAPPC14 (trafficking protein particle complex subunit 14)
- EXOC3 (exocyst complex component 3)
- ACKR5 (atypical chemokine receptor 5)
- PUS7L (pseudouridine synthase 7 like)
- TTC1 (tetratricopeptide repeat domain 1)
- CD79A (CD79a molecule)
- ZNF557 (zinc finger protein 557)
- PIN1 (peptidylprolyl cis/trans isomerase, NIMA-interacting 1)
- ZNF652 (zinc finger protein 652)
- CRY1 (cryptochrome circadian regulator 1)
- S100P (S100 calcium binding protein P)
- DCAF4 (DDB1 and CUL4 associated factor 4)
- ACAD10 (acyl-CoA dehydrogenase family member 10)
- CARTPT (CART prepropeptide)
- MTNAP1 (mitochondrial nucleoid associated protein 1)
- TSPAN32 (tetraspanin 32)
- ANKZF1 (ankyrin repeat and zinc finger peptidyl tRNA hydrolase 1)
